6hr coumarin
Rattus norvegicus, Enrichr library TG GATES 2020

Set type: genes differentially expressed in rat or human cells and tissues after a compound
Resource: https://toxico.nibiohn.go.jp/english/

Genes (1092):
Aacs, Aass, Abca1, Abcc6, Abcg8, Abhd1, Abhd10, Abhd13, Abhd15, Abhd2, Abhd5, Abhd6, Abracl, Abraxas1, Acacb, Acat2, Acbd4, Acbd5, Ackr4, Ackr5, Acly, Aco2, Acot2, Acot4, Acox3,
Acss3, Actn1, Adam10, Adamts7, Adamts9, Adar, Adcy6, Adgrl2, Adh4, Adipor2, Adnp2, Aff4, Afg2a, Afg2b, Agl, Agrn, Ahctf1, Akap17a, Akap5, Akap8l, Akirin2, Alas1, Aldoa, ALDR5, Alg12,
Alg2, Alkbh1, Alkbh2, Alox15, Amacr, Amigo3, Anapc16, Ankrd24, Ankrd27, Ankrd33b, Ankrd37, Ankrd46, Anks4b, Apex1, Apol9a, Arfgap3, Arfip1, Arhgap21, Arhgap24, Arhgap26, Arhgap6, Arhgef19, Arhgef26, Arhgef3, Arl4a,
Arsa, Asf1a, Asl, Aspg, Atad3a, Tat, Atf3, Atf4, Atg13, Atosa, Atosb, Atp11a, Atp11c, Atp1b1, Atp2a2, Atp6v0a2, Atp6v1b2, Atp8b1, Atrn, Atrx, Atxn7l1, Avpr1a, B3gnt2, B4galt6, Baat,
Bag3, Bag5, Baz1a, Bbs2, Bbs5, Bdh1, Bet1l, Bfar, Bhlha15, Blcap, Bloc1s4, Bmal1, Bmf, Bmp5, Brf2, Brix1, Btaf1, Btbd2, Btg2, Btg3, C11h21orf91, C12h12orf76, C13h1orf115, C17h5orf24, C1galt1,
C1h11orf24, C1h19orf12, C1h19orf48, C1h6orf120, C2h4orf46, C4h2orf68, C5h1orf122, C5h1orf210, C5l1, C7h19orf25, C8h11orf65, C9orf72, Cacna1f, Cadm1, Caprin1, Caprin2, Carhsp1, Casp3, Casp6, Casp8, Ccdc134, Ccdc180, Ccdc66, Ccdc86, Ccnd1,
Ccnd2, Ccng1, Ccng2, Cct8, Cdc23, Cdc37l1, Cdca4, Cdh11, Cdh2, Cdip1, Cdkn1a, Cebpb, Cebpz, Celf1, Cep250, Cgn, Cgnl1, Chac1, Chac2, Chchd7, Chd1, Chd9, Chic2, Chmp1b, Chn2,
Ciapin1, Cibar1, Cinp, Cipc, Cirbp, Cklf, Cks1b, Cldn25, Cldn3, Cnn3, Cnot4, Cnot6l, Coa7, Cobl, Coprs, Coq10b, Corin, Cpap, Cpt1b, Crcp, Creb3l3, Creg1, Creld2, CRXOS, Cry1,
Csgalnact2, Cstf3, Ctc1, Ctdp1, Ctdsp1, Ctdsp2, Ctps1, Ctr9, Ctsl, Ctu2, Cul4b, Cwc22, Cxcl12, Cyp51, Cyp7a1, Cyp8b1, Daam1, Dcaf13, Ddb2, Ddit3, Ddit4, Ddx17, Ddx18, Ddx20, Ddx21,
DENN2B, Deptor, Desi2, Dgkz, Dhdds, Dhrs3, Dido1, Dipk1c, Dlc1, Dlgap1, Dnaaf9, Dnajb11, Dnajb4, Dnajb5, Dnajb9, Dnajc14, Dnmbp, Dpy19l1, Dpy19l3, Dpysl2, Dram2, Dstl1, Dtd2, Dtx3l, Dusp19,
Dusp5, Dyrk2, Eaf1, Edem1, Ednrb, Edrf1, Eef1e1, Eef2k, Eeig1, Efhd2, Efna5, Efr3a, Ehbp1, Lbp, Ei24, Eif1-ps3, Eif1a, Eif1ad, Eif2ak3, Eif2b3, Elf1, Ell2, Elovl2, Elovl6, Emc6,
Emcn, Enpp2, Entpd5, Eola1, Epb41, Epb41l5, Epc1, Eps8l2, Erc1, Ercc8, Erg28, Erlin1, Ermp1, Esf1, Etnk2, Ets2, Etv1, Evi5, Exosc1, Extl1, Fabp12, Fabp7, Fads1, Fads2, Fam149a,
Fam171a1, Fam184a, Fam222a, Fbxl12, Fbxl6, Fbxo30, Fbxo34, Fbxo46, Fchsd2, Fdft1, Fdps, Fem1c, Fen1, Fermt2, Fga, Fgf21, Fgfr2, Filip1l, Fip1l1, Fkbp5, Fmo1, Fmo2, Fn3k, Fn3krp, Fnip1,
Fnip2, Foxk2, Frk, Frmpd4, Fsaf1, Fsd1l, Ftsj3, Fut4, Fxyd1, Fyn, Fzr1, G0s2, G3bp1, Gadd45a, Galm, Galnt11, Gar1, Gas5, Gas6, Gbp7, Gcc2, Gdf15, Get1, Ggct, Ghitm,
Gimap4, Gin1, Gkap1, Gls, Glt8d1, Glyat, GM20498, GM44505, Gmcl1, Gmeb2, Gna14, Gnat1, Gne, Gnl2, Gnl3, Golt1b, Gorab, Got1, Gpam, Gpatch4, Gpc4, Gprc5c, Gsap, Gtf2h1, Gtf2i,
Gtf3c1, Gtpbp2, Gtpbp4, Gucd1, Gucy1a1, Gucy1b2, H2AW, H6pd, Hacl1, Haus8, Hdac6, Hdhd3, Heatr1, Hectd1, Hectd2, Helz2, Herpud1, Hes6, Hexim1, Hirip3, Hmgcs1, Hmox1, Hnf4a, Hnrnpd, Hnrnpdl,
Hnrnpll, Hnrnpm, Homer1, Hpgds, Hps6, Hs2st1, Hsd17b2, Hsd17b7, Hsd3b7, Hspa13, Hspa1a, Hspa5, Hspb8, Hycc2, Hykk, Hyou1, Icam2, Id4, Idi1, Ier2, Ifgga2l1, Ifi35, Ifi44, Ifi44l, Ifngr2,
Ifrd1, Ift25, Iftap, Igf2bp3, Igf2r, Igfbp1, Il10rb, Il1r1, Il23a, Impact, Inhba, Inpp5b, Inpp5f, Insig2, Iqub, Irf6, Irf9, Irgm2, Irx1, Itgb5, Itsn1, Jam2, Jcad, Jchain, Jmjd6,
Jun, Kank1, Kank2, Kansl2, Kansl3, Kat2b, Kctd15, Kctd20, Kctd5, Kdm6b, Khdrbs3, Khnyn, Kif16b, Kif21a, Kin, Klf11, Klf12, Klf6, Klhl15, Klhl2, Klhl21, Klhl24, Klkb1, Kng2, Krr1,
Krt79, Kti12, Lama3, Lamc1, Lamtor3, Lclat1, Ldaf1, Lgals8, Lgalsl, Lgr4, Lgsn, Lig3, Lima1, Limk2, Lims2, Lin7a, Lmnb1, Lmo4, Lmo7, LOC100909675, LOC100909928, LOC100910424, LOC100911038, LOC100911506, LOC100911534,
LOC100911553, LOC100911914, LOC100912041, LOC100912167, LOC102546432, LOC102547700, LOC102550246, LOC102552369, LOC102554026, LOC102554630, LOC102554695, LOC102555400, LOC501038, Lonp2, Lpar6, Lrat, Lrp3, Lrp6, Lrrc28, Lrrc59, Lrrfip1, Lsm10, Lss, Lta4h, Ltn1,
Ltv1, Lysmd3, Lyst, Lztfl1, Macrod2, Maff, Mafg, Mafk, Magi3, Mak16, Man1a2, Manf, Map3k12, Map3k20, Map3k4, Map4k3, Mapk6, Mapkapk2, Mapre3, Marcks, Mbd1, Mblac1, Mbnl2, Mbnl3, Mboat1,
Mcf2l, Mdh1, Mdm2, Mdn1, Med31, Med7, Mef2d, Meis2, Mest, Mettl15, Mettl16, Mex3b, Mex3c, Mfsd11, Mgam, Mgat4b, Mideas, Mims1, Mindy3, Mknk1, Mllt3, Mlxipl, Mmgt2, Mmp15, Mpdz,
Mphosph10, Mphosph6, Mplkip, Mppe1, Mrm3, Mrpl47, Mrpl51, Mrps2, Msh3, Msmo1, Mterf3, Mtfmt, Mtmr4, Mtmr7, Mtpn, Mturn, Mtus1, Mybbp1a, Myc, Mycbp2, Myo18a, Myo1b, Myorg, Nacc2, Nars1,
Nat8, Nat8f4, Ncdn, Nck1, Ncor1, Ndst1, Ndufaf4, Nectin3, Nek4, Neurl3, Nfe2, Nfib, Nfil3, Nfkbib, Nfkbiz, Nfyb, Nhlrc2, Nifk, Nim1k, Nip7, Nln, Nmd3, Nme3, Nmral1, Nnmt,
Nol8, Nolc1, Nop56, Nop58, Nopchap1, Nqo1, Nr0b2, Nr2c2ap, Nr3c1, Nrep, Nrp1, Nsdhl, Ntmt1, Numb, Nup54, Nupr1, Nus1, Nxt2, Oaf, Ogt, Onecut1, Onecut2, Orc2, Oser1, Osgin1,
Otud6b, P2rx7, P2ry14, Pabpc1l2a, Pak1ip1, Pals2, Pank1, Pank2, Paqr7, Paqr9, Parp12, Parp14, Parp2, Parp9, Pawr, Pbrm1, Pcdh18, Pck2, Pcm1, Pcmtd2, Pcnx1, Pcsk9, Pdcd4, Pde4dip, Pdk4,
Pdrg1, Pds5b, Pelo, Pex11a, Pgap2, Pgpep1, Pgrmc2, Phf14, Phldb2, Phlpp1, Phtf1, Phtf2, Pilra, Pinx1, Pkn1, Pkp4, Pla2g12a, Plaa, Plce1, Pld1, Plekha5, Plekhb1, Plekhg3, Plin2, Plk2,
Plpbp, Plpp3, Pls1, Plxna2, Plxnb2, Pmepa1, Pnn, Pold3, Polr1b, Polr1f, Polr3d, Pomk, Poteml2, Ppa1, Ppan, Ppat, Ppcs, Ppfibp2, Ppif, Ppil4, Ppm1b, Ppm1h, Ppm1k, Ppp1r10, Ppp1r15a,
Ppp2ca, Ppp2r2d, Pprc1, Pptc7, Prcd, Preb, Prelid2, Prkag2, Prkd3, Prkra, Proser2, Prr3, Prr5, Prune2, Prxl2c, Psd3, Psip1, Psmd9, Ptbp3, Ptger3, Ptpn21, Ptpn3, Ptpn4, Ptprd, Ptprf,
Ptprj, Pus3, Pvr, Pxylp1, Qsox2, Rab11a, Rab11fip4, Rab30, Rab33b, Rab38, Rab40b, Rab5if, Rabep1, Rabgap1, Rad17, Raph1, Rarres1, Rassf1, Rassf6, Rb1, Rbbp6, Rbfox2, Rbm15b, Rbm34, Rbms1,
Rcbtb1, Rcbtb2, Rdh10, Rdx, Reps2, Retreg1, Retreg3, Retsat, RGD1559600, Rgs3, Rhbdd1, Rhob, Rif1, Rig1, Rin2, Riok1, Riok2, Riok3, Riox1, Rnf128, Rnf138, Rnf141, Rnf146, Rnf151, Rnf170,
Rnf213, Rnf4, Rnf8, Rnft1, Rnmt, Rnpc3, Rora, Rpf2, Rpia, Rpp14, Rreb1, Rrp12, Rrs1, RT1-Ba, Rtn4rl1, Rtp3, Rtp4, S1pr1, Sac3d1, Sars1, Scap, Scoc, Scpep1, Sdad1, Sdc4,
Sde2, Sds, Sec22b, Sec23b, Selenos, Sema3d, Senp7, Serinc5, Serpinb6a, Serpinb9, Serpinh1, Sertad1, Sesn2, Setdb1, Sf3a1, Sfmbt1, Sfmbt2, Sfxn5, Sgk3, Sgpl1, Sh3bgrl2, Sh3bp5, Sh3d19, Sh3gl3, Shank2,
Shank3, Shc4, Siah2, Sidt2, Sirpa, Skic3, Skil, Slain2, Slc10a2, Slc12a7, Slc16a10, Slc16a12, Slc16a6, Slc17a2, Rfc1, Slc19a2, Slc1a4, Slc20a1, Slc22a23, Slc25a15, Slc25a25, Slc25a29, Slc25a38, Slc26a1, Slc30a10,
Slc35a3, Slc35b1, Slc35d2, Slc35e1, Slc35e3, Slc38a2, Slc38a3, Slc38a9, Slc3a2, Slc41a3, Slc44a1, Slc46a3, Slc4a4, Slc6a6, Slc7a1, Slc7a6os, Slc7a7, Slc9a6, Slco1b2, Slco2a1, Sltm, Smad3, Smad7, Smc6, Smlr1,
Smoc1, Snap23, Snrpa, Snx11, Snx25, Sorbs2, Sorl1, Sox4, Sox6, Spart, Spata2L, Spg21, Spidr, Sprtn, Spsb1, Sptbn2, Srfbp1, Srsf2, Srxn1, Ssu72, St3gal6, St6gal1, Stag2, Stat1, Stim2,
Stk17b, Stk40, Stx2, Stxbp6, Svil, Swsap1, Taf11l1, Taf1d, Tank, Tardbp, Tatdn2, Tbc1d14, Tbc1d15, Tbc1d23, Tbc1d31, Tbl1xr1, Tbrg4, Tcf7l2, Tdo2, Tef, Tek, Tent2, Tent5a, Tex10, Tgfbr2,
Tgif1, Tgm2, Thrb, TIC1, Ticam1, Timcc, Timm9, Tiparp, Tm2d3, Tma16, Tmcc1, Tmem135, Tmem17, Tmem185b, Tmem39a, Tmem47, Tmem62, Tmpo, Tnfaip1, Tnfaip2, Tnfaip8l1, Tnfrsf12a, Tomm20, Tp53i13, Tp53inp1,
Tp53rkb, Tppp, Traf6, Trak2, Trib1, Trib3, Trim14, Trim25, Trim26, Trim27, TRIM34B, Trim47, Trim5, Trip12, Trmt10c, Trmt2a, Trmt6, Trmt61a, Trub1, Tsc1, Tsc22d2, Tshz1, Tspyl2, Tsr1, Tssc4,
Ttc17, Ttc3, Ttc33, Ttc8, Tut4, Txnrd1, Tyk2, Tyw1, U2af1, Ubap1, Ube2b, Ube2d1, Ube2g2, Ubiad1, Ubn1, Ufd1, Ugp2, Ugt2b34, Ulk2, Unc5b, Upf2, Usp1, Usp10, Usp36, Uspl1,
Utp14a, Utp25, Utp3, Vav2, Veph1, Vldlr, Vma22, Vnn1, Vpreb3, Vps13b, Vps33a, Washc4, Wdr12, Wdr43, Wdr75, Wtap, Wwc1, Xiap, Xpo1, Xylb, Xylt2, Yars2, Yeats2, Ythdf1, Ythdf2,
Zbtb11, Zbtb2, Zbtb21, Zbtb38, Zc3h10, Zc3h11a, Zc3h13, Zc3h6, Zc3h7a, Zc3h8, Zcchc24, Zdhhc23, Zfand1, Zfand2a, Zfand5, Zfas1, Zfhx3, Zfp143, Zfp207, Zfp219, Zfp280c, Zfp330, Zfp426, Zfp467, Zfp568,
Zfp609, Zfp612, Zfp639, Zfp655, Zfp672, Zfp697, Zfp703, Zfp704, ZFP750, Zfp770, Zfp874b, Zfyve26, Zkscan3, Zmym5, ZNF436, Znrf2, Zyg11b
